# Sepsis C0243026 rat GSE1781 sample 314

Organism: Rattus norvegicus
Source: Enrichr library Disease Perturbations from GEO
Set type: genes differentially expressed in disease samples or models against controls
Resource: http://www.ncbi.nlm.nih.gov/geo/

Up-regulated or higher (226):
C8b, Tm7sf2, Slc38a4, Cp, Tmem97, Sar1b, Mid1ip1, Uqcrq, Foxa2, Txn2, Ctsl, Mtarc1, Ndufs5, Cox6b1, Cox7a2, Acss2, Apoc4, Tspan12, Pla2g2a, Cyp51, Cox8a, F5, Bhmt, Sqle, Sigmar1,
Cpb2, F2, Mtarc2, Tdo2, Ppia, Ndufb9, Apcs, Hpx, Fga, Atp5po, Cd81, Fetub, Gc, Prdx1, Hhex, Slc39a14, Ahcy, Pfkfb1, F10, Apoa1, Cyp2a1, Cyp27a1, Pebp1, Serpina3m, Gsto1,
Plaat3, Rps17, Hrg, Mat1a, C1r, Asgr1, RT1-CE12, Mbl1, Slc2a2, Rpl9, mt-Co1, Fkbp8, Cfi, Arg1, Ass1, Cdc50a, Dbi, Ppif, Tat, Serpina10, Cyp1a2, Hint1, Qdpr, Aadac, Psmb7,
Rps21, Akr1d1, Cox7b, Upb1, Vtn, Pcolce, Slc27a5, Fdft1, Reep6, Gstz1, A2m, Polg2, Ankrd40, LOC257642, Amy1, Acox2, Pemt, Col18a1, Coq8a, Sem1, Rbp1, Rnase4, Btg1, Atp5mk, Agt,
LOC683399, Cd302, Otc, Cyp7a1, Thrsp, LOC100366119, mt-Nd1, C1s, Aass, Acat2, Gda, Serpina1, Cps1, LOC680367, Sdf2l1, Nit2, Slc37a4, Orm1, Dhcr7, Adk, Myo1b, Cyp2c12, Hp, Atp6v0e1, Srd5a1,
Bbox1, Retreg1, Hsd3b5, Por, Dhcr24, Ncoa4, Ang, Lcn2, Slco1a1, Acly, Cyp17a1, Skp1, Dusp1, Fn1, Pzp2, Apoa2, Mt1a, Serpina11, Serpina3n, Cdo1, Msmo1, Insig1, Prxl2a, Atp5mf, Atp5mc1,
Serpind1, C4bpa, Nudt4, Coxfa4, Sc5d, Prodh2, Mpc1, Serpinf2, St6gal1, Hmgcs1, Prkaa2, Lbp, Cfhr4, Kng1, Rdh11, Tpt1, Cisd1, Aldh1l1, Mt2, Cyp2c22, Cetn2, Echs1, Adh1c, Sri, SPINK3, Spink1,
Sult1a1, Tmem176b, Eif4ebp3, Hmgcr, Oat, Fabp5, Cyb5b, Cyb5r3, Got1, Fasn, Crp, Idi1, Acsl5, Ptp4a1, Cbs, Uox, Ebp, C9, Pmvk, Serping1, Gulo, Tst, Hamp, Cox6c, Lss,
Hpd, Pttg1ip, Mtss1, Aqp9, Gpx4, Rpl41, Mknk2, Amy2a3, Hsd17b6, Itih4, Rgn, C4bpb, Edem1, Fdps, Cth, Tprg1l, Ttc36, Slc38a3, Sardh, Mcfd2, Sds, Gnmt, Fads1, Ssr4, Sat1

Down-regulated or lower (374):
Hspd1, Sephs2, Ugt2b1, Rps10, Slc22a8, Serpinf1, Rpl17, Rarres2, Decr2, Acadm, Ndufb1, Plg, Mfsd2a, Rpl4, Eif3g, Txnrd1, Ldha, Igfbp1, Rpn1, Nop10, App, mt-Cytb, Pcca, Hspa5, Ddah1,
Acsm2, Tgfbi, Retsat, Eci1, Psmc4, Vdac2, Eif5a, Acaa2, Psenen, Psme1, Timm23, Uqcrfs1, Depp1, Snrpc, Pgrmc1, Gcsh, Fus, Gstm2, Ywhah, HBA1, Ces1e, Smagp, Igf1, Tmem176a, Eef1a1l2,
Aqp8, Capzb, Ddt, Nqo1, Nr0b2, Gch1, Akr7a3, Sidt2, Cyp4v3, Kdr, Mlycd, Rps23, Sult1c3, Xdh, Hmgcs2, Rps12, Lgals8, Gls2, Psma5, Fermt2, Abcg5, Vcp, Rps11, Psma1, Dcaf11,
Naca, Rpp21, Fmo1, Cyp2c6, Slc41a2, Serpina3c, Tbrg1, Baat, C3, Cyp4a1, Ilrun, Rpl27a, Suclg2, Sypl1, Insig2, Afm, Selenop, Rabac1, Pfn1, Ugdh, Abcb4, Alas1, Bckdhb, Ambp, Cyp2a2,
Surf4, Hbb-bt, U2af2, Ugt2b, Idh1, Aldh4a1, Ptms, Abcd3, Rpl10, Kynu, Cd14, Mrfap1, Rps3a, Rnasek, Etfdh, Hsd17b12, Eci3, Ephx2, Aldh3a2, Pbld1, Atp5f1b, Krt18, Atp5f1c, Pgk1, Fau,
Plin2, Slc22a1, Krt8, Gclm, Aldh1a1, Cpt2, Rpl3, Dpys, mt-Nd2, Aplp2, Cyp4f6, Lipa, Nsfl1c, Sptan1, Rbp4, Fah, Comt, Sqstm1, Cyp2c13, Apeh, Grhpr, Cmbl, Vnn1, Eef1d, Aldh2,
Hsd11b1, Tmt1b, Actb, Sod1, Rad23b, Sorbs2, Cdk2ap2, RT1-A3, Crip2, Pck1, Dhrs1, Hbb-b1, Cyp3a18, Serpina3l, Tcp1, Col3a1, Arf4, Acadsb, LOC100365106, Echdc2, Hdlbp, Ei24, Cluh, Hadha, Cct4,
Mif, Mug1, Abhd14b, B2m, Rrp9, Sult1e1, Rpl37, Ftl1, Man2b1, Pigr, Arf1, A1I3, Rps2-ps42, Psap, Cyp2b2, Acaa1b, Acadl, LOC259245, Rpl19, Cyp3a2, Cldn2, Fbp1, Mbl2, Ehhadh, Akr7a2,
Ubc, Eno1, Cdc37, Ttr, Cyp2e1, Anxa6, Ftcd, Atf5, Abcg8, Cyp3a23-3a1, Rps6, Hadh, Ubxn4, Apoe, Cox4i1, Rpl7a, Rida, Eef1a1, Slc6a13, Dhrs3, Rpl18, Adh4, G6pc1, Atp6v0c, Uba1,
Hnrnpab, Igfals, Lonp2, Cfb, Ptma, Lipc, Cyp8b1, Inhbe, RT1-Da, Hsp90ab1, Gckr, Ces1c, Pomp, Clpx, mt-Nd3, Acat1, SLCO1A2, Cyp2b3, Sar1a, Eif3h, Hadhb, Rps26, Gabarapl1, Prdx5, Slc22a7,
Maob, Ephx1, Myl12a, Serp1, Uqcrc1, Eci2, Scpep1, Ddx3x, Amacr, Klkb1, Nadk, Akr1c12, Clptm1l, Lactb2, Cyp2c11, Atp5pb, Sord, Hsp90b1, Rps4x, Srsf5, Chchd10, Pabpc1, Calr, Abcc2, Gclc,
Rpl15, Rpl6, Rps19, Fabp7, Uqcr10, Ca3, Slco1b2, Smpdl3a, Hspa8, Ociad1, Decr1, Pecr, Apoa4, Raf1, Hao2, Osgin1, Ugp2, Bphl, Actr2, Selenbp1, Itm2b, Tmed10, Grina, Lrpprc, Cyp4f1,
Cpq, Aars1, Bdh1, Slc26a1, Gstt3, Sult1b1, Ces1d, Rpl34, Sult2a6, Myl6, Oplah, Cpt1a, Ces1f, Rps15a, Acox1, Eef2, Hmgcl, Ak2, Fdx1, Rpl8, Hba-a3, Capns1, Ugt1a7c, LOC100360491, Rpl5,
Ap2m1, Ech1, Tmem150a, Macrod1, Rup2l1, Apmap, Slc25a39, Aox1, Dgat2, Rps8, Plxnb2, LOC100910973, Actg1, Cyp4a3, Tmsb4x, Cat, Serpina4, Slc16a1, Dap, Btf3, Cyp2d3, Morf4l2, Scly, Pabpc4, Cdh1,
Slc22a30, Dhrs4, Sdha, Ghitm, Fabp1, Hacl1, Rpl18a, Dpt, Rdh16, Tmem205, Rps18, Hsd17b2, Apoc1, Gpt, Hbbl1, Litaf, Abcb11, Cd74, Snx3, Prelid1, Aldh7a1, Gstm1, Clu, Hsd17b4

Study: GSE1781
